QX 314
Homo sapiens, Enrichr library Proteomics Drug Atlas 2023

Set type: proteins whose abundance changes after treatment with a compound
Resource: https://www.nature.com/articles/s41587-022-01539-0

Up-regulated or higher (145):
ABCC3, ABITRAM, ACTB, ADGRV1, ALKBH5, ANKRD46, AP1S2, AP5B1, ATXN7L3, ATXN7L3B, CA8, CBARP, CCDC112, CCDC18, CCSAP, CENPK, CEP152, CUBN, DCAF5, DDTL, DENND3, DMD, DNA2, DNAJB2, EIF2B4,
ENTPD4, ERCC6L2, ESAM, ETV6, EVL, F2R, F8, FAM241B, FAM86B2, FBXO17, FBXO33, FMNL1, GALNT5, GATA6, GATD1, GDPGP1, GPR161, HIF1A, HIPK3, HSBP1, IFT52, IL17RD, KCNAB2, KIF3A, KLF3,
KMT2B, LEPROTL1, LIMCH1, LINGO1, LRRFIP1, LUC7L2, LYPD3, LYSMD1, MCUB, MEST, METTL25, METTL9, MICOS10, MIMS2, MKX, MNX1, MOCS2, MON1A, MRPS18C, MSX2, NFIB, NR1D2, NUBP1, PAG1, PARP8,
PIWIL2, POLR2K, POLR3K, PPFIBP1, PPP1R26, PPP2CA, PPTC7, PRR5, PRRX2, PTGS1, PUM2, R3HDM2, RAB36, RALGAPA2, RBPJL, RELT, REV3L, REX1BD, RNF6, RUFY2, SCAP, SETD3, SH3RF2, SLC25A33, SLC41A3,
SLC49A4, SNED1, SOX12, SPPL3, ST6GALNAC4, STARD13, STK35, STON2, TBC1D16, TESK1, TFAP2E, THAP9, TIMM9, TIPE1, TLE2, TMEM120B, TMEM237, TMEM39B, TNK2, TP73, TRAF3, TRIM29, TRPM7, TSPAN4, UBE2B,
USP19, USP53, VIM, VMA21, XRCC5, ZBTB45, ZFPM1, ZNF169, ZNF174, ZNF276, ZNF28, ZNF445, ZNF558, ZNF581, ZNF608, ZNF670, ZNF692, ZNF714, ZNF724, ZNRF2

Down-regulated or lower (144):
AAMDC, ABHD17B, ABHD2, ABLIM2, ACD, ACTBL2, ADAP2, ADCK5, AKNA, ALG12, ANKRD13C, ANKS6, ANTXR2, APOBEC3B, ARMC7, ASB8, ATE1, ATG4A, ATL1, ATP8B2, B3GALNT1, B4GALT4, BTN2A1, CALU, CASZ1,
CCDC150, CCNF, CDK10, CDON, CELSR1, CMC2, COX10, CSGALNACT2, CSNK1A1L, DDX60L, DENND5A, DHTKD1, DNAH6, DNPH1, DYNLT3, EGFL7, EID2, ELAC1, ELF4, ELK3, EPDR1, F13A1, FANCL, FBXO34, FGB,
FKBPL, FN1, GEMIN7, GM2A, GON7, HECA, HIVEP2, HSPA14, IER2, IFT22, ING1, ITGB8, KDM6B, KLHL23, KPNA5, LCMT2, LINS1, MDK, MED29, MEGF9, MEX3A, MLLT6, MLXIPL, MPND, MSMO1,
MT1F, MYO9A, MYT1L, NADSYN1, NDRG1, NLRC3, NOL3, NOS1, NPNT, NUDT16, NUDT7, OSGIN1, OTC, PCGF1, PCNX1, PFDN1, PLEKHA3, PLEKHH1, PMFBP1, PPP1R2B, PPP4R4, PRAME, PTMS, QTGAL, RBAK,
RGS12, S100A14, SBNO2, SELENOM, SGSM1, SKIL, SLC25A20, SLC44A2, SLC45A1, SMO, SP140L, SPHK2, SPPL2A, SRD5A3, SRF, SS18L1, SYNE4, SYNPO, TACSTD2, TANGO2, TBC1D13, TBX3, TFCP2L1, TIMP3, TINAGL1,
TM7SF3, TMEM135, TMEM259, TNFAIP1, TOMM5, TRAPPC6A, TREX1, TRIM35, TSR2, TULP4, USH2A, UTP14C, WHR1, YAE1, ZC3H14, ZNF587, ZNF689, ZNF780A, ZSCAN21
